Experiment: TAL1 KO MOUSE GSE46970 CREEDSID GENE 1447 DOWN
Species: Mus musculus (genes given as human orthologs)
Database: ChEA3 benchmark signatures
Content: genes that go down after a single transcription factor is knocked out, knocked down or overexpressed (GEO study)

Genes (234):
ACKR3, ACTR3, ALOX5AP, AMD1, ANP32B, APCDD1, APEX1, ARHGAP11A, ASNSD1, ATF3, ATP5F1A, BEND4, BEX1, BMP4, BMS1, C1QBP, CALM2, CASP8AP2, CCNI, CCT2, CCT5, CCT6A, CD34, CDC20, CDCA8,
CDK1, CDK9, CHTOP, CITED2, CKS1B, CKS2, CMAS, CNBP, CNN2, COL18A1, COX5A, CREG1, CRLF3, CSE1L, CSRP2, CTCF, CTSE, CUL4B, CYBA, DAZAP1, DDAH2, DDX3X, DEK, DGKZ, DHX15,
DNAJC8, DNAJC9, DNMT1, DNMT3B, DPPA4, DTYMK, DYNLL2, EGR1, EIF2S1, EIF2S2, EIF4A1, ESAM, F2R, FBL, FBXO5, FCER1G, FERMT3, FIGNL1, FLI1, FOS, FTH1, FUS, G3BP2, GADD45G, GALNT1,
GAPDH, GATA2, GLRX5, GMNN, GPC3, GRB10, GSTA4, GSTM5, H19, H2AZ1, H3-3A, H3-3B, HAX1, HDGF, HEXA, HEY1, HHEX, HMGA2, HMGB1, HMGB2, HMGB3, HMGN1, HNRNPA0, HNRNPA1, HNRNPF,
HNRNPU, HNRNPUL1, HYCC1, IER2, IGF1, IGF2BP2, INKA1, ISG20L2, ITGA2B, ITM2A, JUN, KRT18, KRT8, LARP4B, LARP7, LARS1, LBR, LIN28A, LMNB1, LYL1, M6PR, MARS1, MAT2A, MCM4, MCM6,
MCM7, MEG3, MEST, MKI67, MMP9, MOGAT2, MORF4L1, MRPL23, MTX2, MYB, NAA50, NAE1, NFE2, NOP56, NPL, NPM1, NUCLEOLIN, OSER1, PAICS, PCGF5, PCNA, PHC1, PHLDA1, PHLDA2, PITX2,
PLA2G4A, PLCG2, PLEK, PMP22, POLR1D, POLR2M, PPM1G, PPP1R13B, PPP1R15A, PRIM1, PRKAR2B, PRKD1, PRTG, PRXL2A, PSMC3, PSMD14, PTBP2, PTGES3, PTMA, PTPRE, PTPRF, RAB11A, RAN, RANBP1, RAP1B,
RBBP4, RBBP7, RBM15, RBM7, RCC2, RGS5, RHEB, RND2, RPL17, RPL27A, RPL6, RPS10, RPS12, RPS23, RPS27A, RPS4XP3, RPS6KA6, RRS1, RSL1D1, RSPO3, SET, SF3A3, SIRT1, SLBP, SLC2A1,
SLC2A3, SLC39A8, SMC4, SNRPE, SNRPF, SOX7, SP3, SRSF1, STARD8, TAB2, TAGLN, TAL1, TCP1, TEX10, TIPIN, TJP1, TMEM123, TMEM131, TMEM158, TMEM88, TOPORS, TPM1, TSC22D1, U2AF1, UBA52,
UBE2C, USP1, UTP3, VASN, WTAP, YTHDC1, YTHDF1, ZC3HAV1L, ZRANB2
